Perturbed factor: JUN (DataSet_03_140)
Species: Homo sapiens
Database: KnockTF
Method: differential expression after knockdown or knockout of a transcription factor or cofactor; direction is not given

Most changed genes, in the source's order (500):
ANKRD1, SERPINB4, PTGS2, PI3, TGFB2, MAMDC2, CPA4, CEMIP, CCL20, LCE2A, CXCL5, IL24, HAS2, LRRN3, DOCK9, IL1R1, NR4A2, HEPHL1, PAQR5, SEMA6A, TREM1, F2RL2, ITGA1, ALPK2, ODC1,
SCN9A, PDIA3, TRPA1, DIO2, RGS2, DSP, SLC39A10, SNORD113-2, ALCAM, GK, DDAH1, BDKRB2, BMPER, DNAI3, ATP8B1, CSF3, BCL2A1, NDUFAB1, H4C8, EDIL3, EDN1, EREG, LMO7, EGR1, FLRT2,
IFI27, H4C13, LIF, ARHGAP29, LOX, PROS1, INMT, FMN1, ANPEP, FLRT3, CXCL1, UACA, ATP6AP2, CASS4, CXCL10, RGS5, TNC, CFH, LPCAT2, TPM1, ESM1, KCTD4, ENPP1, GPNMB, CLGN,
EPAS1, MYOCD, H4C11, IGFBP3, RAB38, ADAMTS12, NRG1, PAPPA, NCEH1, GADD45A, GPR37, IFI6, CAMK1G, MIR621, LAPTM5, MITF, H4C3, AMIGO2, FBN2, ENTPD7, PHLPP2, FAM117B, DTX3L, SAT1, SMS,
SOAT1, SYT16, H1-4, VGLL3, TBC1D2, CALD1, INTU, RGS17, NAMPT, CDH11, ARRB1, GCNT4, DPY19L2, COL4A1, ADAMTS9, AIG1, ATP6V0D2, OAS2, HIP1, LRRC15, ENDOD1, SLC46A3, SLC20A2, LMCD1, AKR1C2,
FRMD6, RHOBTB1, ADAM10, PDCD1LG2, TNFSF4, AKR1C1, SAA2, SLC36A4, PLPP3, NFE2L3, PRPS1, ARL6IP1, COLEC10, SNORA71B, SNORD104, ADAMTS1, RASGRP3, GALNT5, CA9, SEC23A, ADGRL4, BCL9, FOXD1, FAS, H3C1,
EDA2R, TAGLN, FOSB, IL7R, ELOVL4, COL10A1, MIR1262, RNU4ATAC, LIMK1, FKBP14, CA12, ABCC3, PALLD, APOL6, TMTC3, ITPR3, GRIK2, LAMA4, SRPX2, SETDB2, FOS, CST1, C18orf54, CFL2, TMEM200A,
PGM5P2, PRSS23, SSRP1, IL11, MMP1, RRAD, HGF, SLC6A15, CDK17, TMX4, PPME1, MIR3143, DKK2, H3C2, TAF9B, DCHS1, KPNA6, CDH2, MEST, ALDH1A3, FAM171B, KCNH1, SNORA38B, CYP1B1, NEGR1,
NKX3-1, FZD6, SLC38A1, RNF152, GFPT2, GLT8D2, PARP12, TRIM55, DSEL, PSG2, MCM6, OGFRL1, C6orf62, IFNE, NPTX1, TGFBR3, MIR214, FAM13B, H2AC4, USP3, ANGPT1, SECTM1, PARP9, TDRD7, CST4,
ENC1, CD276, SLC30A1, RBM24, IGFBP5, PDE5A, AP4E1, CAMK2D, DUSP14, PLPPR4, KLHL12, FAT1, SYT11, SNORD75, QKI, COL5A2, SLC16A6, ACTA2, SMOC1, STAU1, NT5E, EDNRB, ARRDC3, H3C12, UGCG,
KYNU, FBLN5, PLCB4, DDX60, PRNP, SORT1, OAS3, TRHDE, PCDH18, ATP6V0A1, IFIH1, EPHB2, ADGRG6, CCND2, SYNE1, IL6, FLT1, NPAS2, SNORD123, DNAJB4, MED28, NSA2, NNAT, CTHRC1, MPHOSPH6,
PLK4, VEGFA, GLIPR1, HPCAL1, PPP1R3C, MTA2, NR1D1, PMAIP1, FAM180A, RDH10, NF1, MSH2, AEBP1, NEK7, HERC6, STC2, CDK6, RRM2B, SLC38A7, CNN2, MELK, KITLG, PSTPIP2, CHML, RASD1,
XYLT1, CHRNA1, RBMS3, OPHN1, TM7SF3, VDR, SCUBE3, LCE4A, GPX8, H4C4, PTPN3, PRKG2, ANGPT2, MR1, PPP2R3A, ZNF699, IFI44, PARP14, DPY19L2P1, INHBA, GSK3B, DDIAS, CTSC, RHPN2, GATAD2B,
MIR221, BRCC3, SNORD12, S1PR3, RAB3D, ANKRD36, H2BC7, IL6ST, MIR186, H2AC19, FGF1, THBD, ACSL4, PLSCR1, VAMP5, ARHGAP32, MIR635, H3C7, PRIM1, CSGALNACT2, HEXB, NUP160, HOXB5, ASCC3, CPNE2,
ITGA6, DGKA, FERRY3, GALNT1, CCNF, EXO1, NDRG1, NIPAL3, CHN1, POLQ, ITGA5, MED11, ASS1, GINS1, AK5, H2AX, FBXL20, COMMD8, GXYLT1, MCM3, DDX21, DKK3, BRCA1, SMAD1, CRKL,
ARRDC4, RNU12, CXCL2, TMEM171, MMP10, FANCI, NCKAP1, MASTL, SKA1, IER3, PLEKHA3, WNT5A, KIFAP3, LCE2B, ARSK, MME, H2BC17, CADM1, RP2, PPFIBP1, SNORA26, SNORD59B, TGFBR2, CCDC80, FGF7,
THBS1, NR2F2, TEK, MIR188, SERINC1, LOC100129550, CCDC14, ADAM17, CAP2, ITGA8, RFWD3, HMCN1, RUMY4, ZFP36, STC1, SH2B3, WDR76, SNORD41, SP100, CENPB, LRP8, ELMOD1, NLRP10, NEDD4L, WSB2,
MAPK8, PNP, MYO1D, HSD17B14, CPD, INSC, LUM, TOM1L1, SPRY4, NPTN, CKAP2L, PAG1, MIR518B, CDC25A, TIGAR, IL18R1, H4C2, LRRCC1, SECISBP2, CXADR, FBXO21, CNN3, SLC16A4, IRAK2, ATAD2,
TUBD1, MGAT5, ZDHHC7, DGKE, UBA7, NRK, ZNF542P, H3C15, IRS1, POLA1, USP18, SDC4, KCND2, LACTB, TMEM45A, H2AZ1, TMEM154, SNORA70E, SH3PXD2B, KAT2B, AMPD3, YWHAQ, TNFRSF10D, DKK1, VTRNA1-3,
MMS22L, INSIG1, SNORA23, LAMA1, H4C6, ZNF770, RNF138, ATP2B4, ZCRB1, SPRY2, DORIP1, GINS2, H3C13, MEF2C, NOX4, CDKN3, CLDN1, SDC2, HSDL2, TFRC, ADAM19, SLC25A37, LEPR, VCL, IKBIP
